Gene set: CRCGN015_MCF10A_48H:E06
Species: Homo sapiens
Database: Harmonizome dataset Carcinogenome Chemical Perturbation Carcinogenicity Signatures
Description: tricresyl phosphate 11.22 um perturbation at 48 h in MCF10A (Carcinogenome)
Set type: small molecule perturbation
Association: gene-small molecule perturbation associations by differential expression of gene following small molecule perturbation
Measurement: gene expression by L1000 assay

Increased expression (13):
HYOU1 GATA2 SDF2L1 HBA1 CDC25A PACSIN3 KLHL11 CANX PRR7 MAPK9 PDIA3 LGMN H2AX

Decreased expression (7):
- MSMO1 (methylsterol monooxygenase 1)
- ANXA3 (annexin A3)
- YTHDF1 (YTH N6-methyladenosine RNA binding protein F1)
- PDLIM1 (PDZ and LIM domain 1)
- KRT14 (keratin 14)
- SEC22A (SEC22 homolog A, vesicle trafficking protein)
- BBS1 (Bardet-Biedl syndrome 1)
